Organism: Homo sapiens
Source: Enrichr library Disease Perturbations from GEO
Set type: genes differentially expressed in disease samples or models against controls
Resource: http://www.ncbi.nlm.nih.gov/geo/

Up-regulated or higher (489):
EEF1G, MSRB1, LEPROT, ZNF106, LDHB, IL32, FYCO1, FABP5, CASQ2, MAT2B, DES, ATP5MF, HLA-B, NREP, MYL3, USP47, NDUFC1, NFE2L1, MYO18A, TMEM258, H3P6, RPL26, SLC25A36, PPIA, KLF10,
COL1A2, CDIPT, SYNPO2L, RBBP7, NOMO2, PRDX1, SLC35E2B, SCHIP1, UQCRC1, HADHB, SPATS2L, TMA7, TNNI2, HSP90AA1, OAZ1, USP6, POLDIP2, GPI, TPI1, MN1, NBPF10, PTPRO, FNBP4, FN1, TXNL1,
PSMD6, ECH1, DDX39B, PARK7, IFI27, ANXA6, MEF2C, SPARC, EIF3I, CACNG1, TPM2, PGM1, EEF1A1, SDHAP1, ARID5B, HADHA, TMSB4X, CD36, LPIN1, SYNE2, NCOA4, CSDE1, CIRBP, GARS1, USP13,
SF3B1, CCNI, IFITM2, EPAS1, ATP1A2, NES, NPIPA1, RTN2, GTF2IP1, FILIP1L, DPP8, IPO13, C1R, IGFBP7, FLNC, RBMX, RLIM, CD99, PCNT, TMSB10, EIF4H, XIST, ERH, TSPAN7, NRAP,
RTRAF, ARPC2, EEF1A2, HSPB8, FOXN3, COX4I1, EIF3CL, NDUFC2, SEPTIN2, MATR3, MYH2, PCBP1, RPL38, NFKBIA, TNNI1, NDUFS5, EIF4A2, RBM39, GHITM, HLA-DPA1, CD59, RPS6, TUBA1A, HRC, FABP4,
HOXC10, RPS4X, RPS8, FXR1, OXA1L, IRF9, STAT3, OPTN, HIGD2A, GPD1L, NDUFB8, MAP4, TNFSF10, CFL1, CHKB-CPT1B, OPHN1, PSMD2, VDAC3, MYOM2, PSMA3, PEBP1, CAV1, SRP14, CSTB, ANKRD2,
COQ9, HNRNPA1, COL15A1, RPL29, B2M, FKSG49, GABARAPL2, HLA-G, HLA-C, TPM1, HERPUD1, ADGRF5, USO1, PSME1, CALCOCO2, CYB5R1, HMGCS2, POLR2G, LGALS3BP, BRD3, AKR1B1, CASQ1, DDIT4, DDX5, COL6A3,
CAT, ZNF160, KARS1, MORF4L2, HLA-DPB1, MEST, COL4A2, WBP1L, MT1X, CNBP, ATXN10, ST13, MLH1, XPO1, IGF2, PDK4, PHYH, RAD23A, LRRFIP1, CS, LGALS3, DRG1, YWHAE, IFI6, SRPK3,
LOC728825, LDB3, S100A6, HBB, NUCLEOLIN, PSMA4, MYOZ1, DUSP26, LPL, HMGN2, PFKM, DDAH1, MYO1C, DCN, UBA1, TMEM59, CCT4, ACTB, PECAM1, MYBPC2, PFKFB3, TUFM, ACTG1, GPNMB, FXYD1,
ACSL1, SYNGR2, CACNA1S, B4GALT5, H1-0, UBE2L6, NBPF15, ALDH9A1, RPL13AP6, THBS4, PALLD, MAP2K3, EIF4G2, HBA1, NDUFA9, IFIT3, BLCAP, STARD7, P4HB, TUBA1B, MGST3, RPL8, IDH3B, PSMA7, PDLIM1,
NDUFS3, MFN2, FBXO40, EIF3E, PDHB, EIF1, TCAP, KCTD12, MTCH1, ECHS1, BTN3A2, SLC38A2, MGP, MYH1, GNAS, PAM, TRIM22, MYOZ3, RPN2, VDAC2, COL4A1, MX2, TUG1, RGS5, RPL35,
TSC22D1, MT1E, CAV3, CLIC5, SRRM2, CSRP3, CAPN3, FTL, SKP1, RPS27A, RPL23, CALCOCO1, RPLP0, DAZAP2, MXRA5, TPM3, PARP12, RPS3, HSPB7, ATP5F1B, HLA-DRA, GABARAP, MLLT11, PABPC1, A2M,
AHNAK, NDRG2, TNNC2, PMP22, PSMB5, IFI44L, MYBPH, CST3, CEBPD, COQ8A, ACADM, IFITM1, MYBPC1, NDUFA13, ATP6V1G1, IFI44, PTGDS, MKNK2, DDB1, PTP4A3, CD81, RYR1, GYS1, KTN1, ATP1B1,
ALDH2, PPP3CB, ADAR, VIM, FZD4, RFTN1, ISG15, PDE4C, HLA-E, LUC7L3, IFIT1, RPL19, RPS27L, RPL3, CD63, UCP2, CEBPB, APOD, PSAP, CALM2, HNRNPK, OSBPL11, PSMD4, MDH2, YME1L1,
SERINC1, MYF6, RPL22, SEC31A, SPARCL1, IGHG2, MAP1LC3B, PSMC5, TUBA1C, HDGF, PACSIN2, SPAG7, CD93, PCDHGA9, MORF4L1, MYL11, NBPF14, HLA-F, STRAP, DDX17, PSMB9, ACTC1, MTUS1, UBC, ITM2B,
PSMB1, VAPA, NAA50, HSP90AB1, HLA-DRB5, HLA-J, SUCLG1, CAPNS1, RHOA, NACA, SUMO2, COL3A1, NPM1, VCL, NDUFV2, PSMC1, TXNIP, HMGB1, TNNT3, CHCHD2, DPYSL2, CAP2, PTGES3, SESN1, BCL6,
GOT2, PKIA, HMGN3, CAPN2, PKM, UQCR10, ZBTB16, MAP7D1, ANK1, PTMAP5, NDUFA10, LAMC1, MX1, HSPA1A, MBNL1, IFITM3, SERPING1, MGLL, PRR11, AQP1, EEF1A1P9, EEF2, MMP2, UQCR11, SAR1B,
ZNF91, PDHX, HLA-A, HLA-DRB1, HAUS2, C1S, LAP3, ATP2A1, COX8A, CD74, GSTM2, UQCRC2, NRDC, RGPD8, SDCBP, DDX21, FSTL1, RSAD2, DLK1, TMBIM6, ASPN, QARS, VWF, SPCS1, UQCRQ,
KIAA0232, ANXA5, PRKCQ, PADI2, PFN2, SET, HNRNPA2B1, PLA2G4C, PSME2, BANF1, HNRNPA1P10, SYNM, LGALS1, PDHA1, H3-3B, MRPL15, NCK2, ACAT1, TCF4, AMPD1, OAZ2, ADIPOR2, PTMA, TRMT5, NDUFS2,
SEC11A, PSMB8, SERPINF1, PLS3, FOXO3, ZNF721, RPS28, SELENOW, MLXIP, ACTR10, SELENOP, MT2A, STAT1, DDX1

Down-regulated or lower (111):
- ACTA1 (actin alpha 1, skeletal muscle)
- ALDOA (aldolase, fructose-bisphosphate A)
- AOPEP (aminopeptidase O (putative))
- AP1S2 (adaptor related protein complex 1 subunit sigma 2)
- APOBEC2 (apolipoprotein B mRNA editing enzyme catalytic subunit 2)
- ATP2A2 (ATPase sarcoplasmic/endoplasmic reticulum Ca2+ transporting 2)
- ATP5F1C (ATP synthase F1 subunit gamma)
- BHLHE41 (basic helix-loop-helix family member e41)
- BIN1 (bridging integrator 1)
- CFD (complement factor D)
- CKM (creatine kinase, M-type)
- CKMT2 (creatine kinase, mitochondrial 2)
- COX7A1 (cytochrome c oxidase subunit 7A1)
- COX7C (cytochrome c oxidase subunit 7C)
- COXFA4 (cytochrome c oxidase associated subunit FA4)
- CRYAB (crystallin alpha B)
- CRYM (crystallin mu)
- CYC1 (cytochrome c1)
- EEF1B2 (eukaryotic translation elongation factor 1 beta 2)
- EIF3F (eukaryotic translation initiation factor 3 subunit F)
- ENO3 (enolase 3)
- FBN1 (fibrillin 1)
- FEZ2 (fasciculation and elongation protein zeta 2)
- FHL1 (four and a half LIM domains 1)
- FTH1 (ferritin heavy chain 1)
- GAPDH (glyceraldehyde-3-phosphate dehydrogenase)
- GLRX5 (glutaredoxin 5)
- HINT1 (histidine triad nucleotide binding protein 1)
- HSPB1 (heat shock protein family B (small) member 1)
- HSPB6 (heat shock protein family B (small) member 6)
- HUWE1 (HECT, UBA and WWE domain containing E3 ubiquitin protein ligase 1)
- ID1 (inhibitor of DNA binding 1)
- IDH2 (isocitrate dehydrogenase (NADP(+)) 2)
- KLHL41 (kelch like family member 41)
- LAPTM4B (lysosomal protein transmembrane 4 beta)
- LDHA (lactate dehydrogenase A)
- MB (myoglobin)
- MRPL33 (mitochondrial ribosomal protein L33)
- MYH6 (myosin heavy chain 6)
- MYH7 (myosin heavy chain 7)
- MYL1 (myosin light chain 1)
- MYL2 (myosin light chain 2)
- MYL6B (myosin light chain 6B)
- MYOT (myotilin)
- NDUFA1 (NADH:ubiquinone oxidoreductase subunit A1)
- NDUFA3 (NADH:ubiquinone oxidoreductase subunit A3)
- NDUFB11 (NADH:ubiquinone oxidoreductase subunit B11)
- NDUFB4 (NADH:ubiquinone oxidoreductase subunit B4)
- NEB (nebulin)
- NGRN (neugrin, neurite outgrowth associated)
- NOP53 (NOP53 ribosome biogenesis factor)
- PGAM2 (phosphoglycerate mutase 2)
- PHB2 (prohibitin 2)
- PPP1CC (protein phosphatase 1 catalytic subunit gamma)
- PPP1R1A (protein phosphatase 1 regulatory inhibitor subunit 1A)
- PPP2CA (protein phosphatase 2 catalytic subunit alpha)
- RAB5IF (RAB5 interacting factor)
- RPL11 (ribosomal protein L11)
- RPL12 (ribosomal protein L12)
- RPL13 (ribosomal protein L13)
- RPL13A (ribosomal protein L13a)
- RPL14 (ribosomal protein L14)
- RPL17 (ribosomal protein L17)
- RPL18AP3 (ribosomal protein L18a pseudogene 3)
- RPL21 (ribosomal protein L21)
- RPL23A (ribosomal protein L23a)
- RPL24 (ribosomal protein L24)
- RPL27 (ribosomal protein L27)
- RPL30 (ribosomal protein L30)
- RPL31 (ribosomal protein L31)
- RPL32 (ribosomal protein L32)
- RPL34 (ribosomal protein L34)
- RPL37 (ribosomal protein L37)
- RPL37A (ribosomal protein L37a)
- RPL39 (ribosomal protein L39)
- RPL41 (ribosomal protein L41)
- RPL6 (ribosomal protein L6)
- RPL9 (ribosomal protein L9)
- RPLP0P6 (ribosomal protein lateral stalk subunit P0 pseudogene 6)
- RPLP1 (ribosomal protein lateral stalk subunit P1)
- RPS11 (ribosomal protein S11)
- RPS12 (ribosomal protein S12)
- RPS13 (ribosomal protein S13)
- RPS15 (ribosomal protein S15)
- RPS15A (ribosomal protein S15a)
- RPS17 (ribosomal protein S17)
- RPS2 (ribosomal protein S2)
- RPS20 (ribosomal protein S20)
- RPS21 (ribosomal protein S21)
- RPS23 (ribosomal protein S23)
- RPS24 (ribosomal protein S24)
- RPS27 (ribosomal protein S27)
- RPS29 (ribosomal protein S29)
- RPS3A (ribosomal protein S3A)
- RRAD (RRAD, Ras related glycolysis inhibitor and calcium channel regulator)
- RTL8C (retrotransposon Gag like 8C)
- SLC25A3 (solute carrier family 25 member 3)
- SLC25A4 (solute carrier family 25 member 4)
- SMPX (small muscle protein X-linked)
- TFRC (transferrin receptor)
- TNNC1 (troponin C1, slow skeletal and cardiac type)
- TNNT1 (troponin T1, slow skeletal type)
- TOMM7 (translocase of outer mitochondrial membrane 7)
- TPT1 (tumor protein, translationally-controlled 1)
- TTN (titin)
- TXNL4A (thioredoxin like 4A)
- UBA52 (ubiquitin A-52 residue ribosomal protein fusion product 1)
- UBE2M (ubiquitin conjugating enzyme E2 M)
- UQCRFS1 (ubiquinol-cytochrome c reductase, Rieske iron-sulfur polypeptide 1)
- YBX1 (Y-box binding protein 1)
- YBX3 (Y-box binding protein 3)

Gene set: juvenile dermatomyositis UMLS CUI-C0263666 human GSE11971 sample 771
Study: GSE11971
